SA-424764
Homo sapiens, Enrichr library LINCS L1000 Chem Pert Consensus Sigs

Set type: genes differentially expressed after treatment with a drug or compound
Resource: https://maayanlab.cloud/sigcom-lincs/#/Download

Up-regulated or higher (249):
ABHD10, ACTL6A, ADAM23, ADAMTS1, ADGRG2, ADH5, ADI1, ALDH3A2, ALDH5A1, ANK2, AP5M1, APEX1, APLP2, ARMCX5, ATP10B, AUTS2, B9D1, BTG3, BUB3, C1S, CA8, CADM1, CASP2, CCL2, CCN1,
CCN2, CD34, CD79A, CDH19, CDH2, CDKN2A, CEMIP, CFAP20, CFAP298, CHL1, CHRNA3, CIAO3, CLIC4, CNN3, COCH, COG2, COL16A1, COL7A1, COMT, CRIP1, CSRP2, CST6, CSTA, CXADR, CXCL1,
CYB5R2, DACH1, DCLK1, DKK3, DLC1, DPY19L1, DPYSL2, DSG3, DYNC1I1, EHD3, EIF1AY, EIF2S3, EMP1, EMP2, EPHB3, EPHX2, EPN2, EXO1, EYA2, FABP1, FABP6, FANCL, FERMT1, G3BP1, GAD1,
GCLM, GINS3, GOLIM4, GPM6B, GPR87, GRHPR, GRIA2, GRWD1, GSTT1, HBB, HBS1L, HLA-DQB1, HMGCS1, HNRNPL, HOXC10, HOXC6, HSPA12A, IARS2, ICAM1, ID3, IGFBP5, IPO13, IRS1, ITM2C, KCNS3,
KDM5D, KRT13, KRT15, KRT17, KRT19, KRT5, KRT6A, KRT6B, LAMC2, LAMP5, LANCL1, LBH, LGR5, LMO3, LPAR1, LRP4, LSAMP, LTBP2, MAB21L1, MAGEA1, MAGEA12, MAGEA3, MAGEA6, MAP7, MATN2,
MBD2, MEF2C, METTL17, MICALL2, MOXD1, MREG, MRPS2, MUC16, MYO1B, NCAM1, NDNF, NDRG1, NDRG2, NEBL, NEFM, NFATC3, NME1, NRN1, NTRK2, NUP85, ODC1, OLFM1, PARP2, PAX5, PBK,
PCDH9, PDGFRA, PENK, PLAT, PLCB4, PMEPA1, PMP2, PNN, POLE2, POLR3G, PON2, POPDC3, POU4F1, PPFIBP1, PPP3CA, PRAME, PRKD3, PRMT5, PRPH, PRPS2, PRSS12, PSD3, PSMD10, PSMD2, PTCH1,
PTGDS, PTGS2, RAB11A, RAPGEF5, RCAN1, RELN, RFC3, RFX5, RGS13, ROBO1, RPA3, RPS4Y1, RRS1, RUBCNL, S100B, SATB2, SCG2, SCG5, SCGB1A1, SDHAF3, SEMA3C, SEMA5A, SERPINA5, SERPINB5, SFRP1,
SGCE, SHC1, SHCBP1, SIPA1L1, SKP2, SLC12A2, SLC26A2, SLC39A4, SLC39A8, SLCO3A1, SMARCB1, SORL1, SPIB, SPOCK1, SPOCK2, SPRY2, SPRY4, SRSF1, SSBP2, ST6GALNAC5, STAG3, STEAP1, SUSD4, SYBU, SYNM,
SYT1, TARDBP, TBX3, TCEAL9, TECR, TGFBI, TIMM17B, TMEM100, TNC, TNFRSF11B, TOP2A, TP53I3, TP63, TPPP3, TPSAB1, TPSB2, TRIM2, TRIM29, TSEN2, TSPAN7, TUBB2B, VSNL1, WASF3, WNT5A

Down-regulated or lower (245):
CASP10, BIN2, FYB1, TNFSF10, AQP9, LBP, AK4, C3AR1, CAP2, GPR65, CYTIP, COL5A2, JCHAIN, G6PD, ENPEP, HOXB2, GIMAP4, CGA, KLF10, RNF167, F5, IDO1, IL1RN, GPX3, CTSK,
FZD5, VWF, SLC39A1, AOC1, PPM1D, TRIP6, ABCF1, MSR1, ADAP2, STX3, RSAD2, C5, PIM1, GABARAPL1, ARG1, SPINK2, MS4A4A, INHBB, C4BPB, DHDDS, CD55, OSBPL11, AOAH, TFEC, PLK2,
CXCL13, PPP3CB, GRB14, OPN3, HTATIP2, RBM15, TMEM140, MAFB, DAPK1, TNIP1, C5AR1, FBP1, GNG10, LXN, LEPR, IGFBP1, C1QA, TM4SF4, GAB2, VNN1, TLR4, CD86, PIEZO2, MARCKS, CYP1B1,
ECHDC2, TFPI, AIF1, IMPA2, ADH1B, VAMP8, GNS, NFKBIE, MS4A6A, CTSH, FOXO1, HNMT, CCL4, DEPP1, TMEM176A, RNASE1, RNASET2, APOBEC3B, GASK1B, RNASE6, TNFRSF21, PLXNC1, LPAR6, LRRC17, MAP3K8,
GPR183, SULT1C2, TNFRSF1B, NRP1, CSF2RB, FPR1, IL10RA, PLIN1, CDH1, BIRC3, MMP7, PTGER4, TFF1, CDV3, NADK, STK38, PLBD1, TGM2, RTN2, GC, DPP4, CD93, LGALS4, MFAP2, APOBEC3G,
CFB, CDC25B, CLEC4A, GZMK, CLEC2B, GATAD2A, WBP1L, SIDT2, ADGRL4, FIS1, RIPK2, CD36, LY96, CHERP, LST1, CCR7, IGSF6, ADIPOQ, HLX, CALCRL, CAPG, TMEM127, ABCG1, GIMAP6, TLR7,
RXRA, RAB13, IRF8, KRT23, PLAAT3, AZGP1, HAL, CA2, INSR, FCGR2C, ZNF91, FGL1, FGG, RBM47, ADA2, ACP2, HOXB6, PTGIS, PLA2G15, CD53, TBL1X, CXCL11, CAMK2N1, DENND5A, PHACTR2,
DNAJA3, MCOLN1, CREBL2, C1QB, ACP5, IRS2, TTC39A, EDEM3, SAT1, SPATS2L, CCR5, CPA3, NOTCH1, RRAGC, NEU1, CITED2, LPIN2, TLR1, SNX10, MAP4K4, FGR, PTP4A3, EVI2A, KRT18, STON1,
LAPTM4B, AKR1C3, ASPN, VCAN, OLR1, FGB, PLIN2, MCTP1, GPR171, MGLL, RAB11FIP1, ISG15, CD69, NMT2, RAD23B, CD14, FGA, AREG, HCLS1, CXCL10, ACSL1, GZMA, CP, CTSZ, SPINK1,
SAMSN1, TMEM176B, HECA, ITGAM, ANXA4, S100P, NPL, SLAMF7, WASHC4, SELL, NT5C2, CCRL2, ZNF586, ARL4A, CD300A, CD48, IL7R, ANXA10, PSTPIP2, PTX3
